Organism: Homo sapiens
Source: CM4AI KOLF21J CRISPRi Gene Perturbation Atlas, Harmonizome

Up-regulated genes (248):
ACADM, ACBD6, ADAM12, ADAT3, ADGRA1, ADGRE1, ADRB2, AFG2B, ALDOB, ANGPTL5, ANKRD40CL, ANKRD63, ANXA11, AOC3, APBA1, ARHGDIA, ASIC4, ATP11A, ATP6V1E1, AZGP1, BIRC3, BLNK, BORA, BTAF1, C11orf52,
C11orf96, C13orf46, C19orf47, C1QL2, C2CD4B, C5AR2, C6orf58, CABCOCO1, CAMK2A, CAND2, CAP2, CD300A, CD300LG, CD70, CD8B, CFAP126, CFAP141, CHRM4, CHRNB4, CISD2, CLDN5, CLEC4A, CLEC7A, CLNS1A, CNGB3,
CNTNAP4, COLGALT1, COX6A2, COX7B2, CPT1A, CPXM1, CRIP2, CSTL1, CTXN2, CXCR4, CXorf58, CYP2F1, CYP3A43, DEFB109B, DHRS2, DMRT2, DNAAF6, DNAJC28, DRC1, DTX2, DUOXA1, EBI3, EFCAB3, EMD, ERAS,
EXOC1L, EXOC3L4, FAAP20, FAM78B, FGF6, FIBIN, FMO1, FOLR1, FOSB, FOXP3, FPR1, GADL1, GCH1, GCSAM, GJA5, GLCE, GLYATL1B, GNA15, GNAT3, GPR25, GSTP1, H2BK1, HCRT, HIPK4, HLA-B,
HSD17B8, HSPB6, ICAM4, INTS13, IRF8, ITGA8, JAML, KASH5, KCNG4, KCNH3, KCNN4, KCNV1, KLRK1, LAMB3, LARP6, LMO4, LMX1A, LRFN5, LRRC38, LRRC4C, LVRN, LYVE1, MAGEE2, MARCOL, MCM10,
MESP1, MGAT4C, MMADHC, MMP20, MOXD1, MRGPRX2, MT1A, MUCL1, MYBPC1, MYF5, MYF6, MYO16, MZB1, NDUFS3, NEMP2, NIBAN3, NIT1, NMUR1, NSG1, NT5DC4, NTN5, NUTM2E, NXPH4, NYAP2, OR10A6,
OR1B1, OR56A4, OR6A2, OR8D4, ORM2, OTOF, P2RY11, PAGE4, PAX7, PCDHGA2, PCDHGA3, PCDHGB3, PCDHGB4, PCTP, PDE1B, PDE6C, PDGFA, PGAM4, PHIP, PI4K2A, PIK3C2G, PLA2G6, PLAAT4, PLEKHB2, PLIN1,
POTEF, POU4F2, PRKAR2A, RAB10, RAB7B, RAD21L1, RARG, RBM24, REN, RFPL3, RNF130, ROBO4, ROM1, ROPN1B, RPGRIP1L, RPL3L, SALL4, SAP30BP, SCN2A, SDSL, SFTPB, SH2D6, SLC16A11, SLC22A14, SLC25A13,
SLC49A3, SLC51B, SLC6A13, SLC7A8, SMCO3, SMPDL3A, SNAPC2, SNX12, SOHLH1, SOX14, SPAM1, SPATA31F3, SPATA31G1, SPX, SRL, STKLD1, SULT2A1, SYCE3, SYNGR4, TAP1, TBC1D26, TDRD1, TENT5B, TEX46, THAP1,
TIA1, TMEM179, TMEM255A, TNFRSF13C, TOMT, TPBG, TRA2A, TREML2, TSGA13, TTBK1, TTC22, UBE2U, UQCRH, VSIG1, YIPF7, ZC2HC1B, ZEB1, ZFP3, ZMYND15, ZNF534, ZNF575, ZNF843, ZSCAN21

Silenced gene: DUSP26
